imatinib homo sapiens gpl96 gds3048 chdir (part 2 of 2)
Homo sapiens, Enrichr library Drug Perturbations from GEO 2014

Study: GDS3048
Set type: genes differentially expressed after treatment with a drug or compound
Resource: http://www.ncbi.nlm.nih.gov/geo/

Up-regulated or higher, continued:
TRAPPC2, COMMD8, REG1A, SPART, SDCBP, D00267, CDK4, CFDP1, HHLA2, DLG1, PIGQ, ZSCAN12, KLHL22, DLGAP1, ZNF225, EMX2, HIKESHI, ZNF767P, TTC39A, STAG2, HAUS3, HIGD2A, NRTN, EXPH5, JUP,
RUBCN, BAZ2B, ASAP1, H2BC5, SURF1, NEAT1, DZIP3, CDK5, NKAPD1, IDH3G, APOC1, ZBED5, AGFG1, LETMD1, MOSPD2, RASGRP1, ZNF200, IFI16, IGF2BP2, VPS28, KLHL5, ZSCAN5A, ZFPL1, SLC38A6, SCRN3,
ZNF248, OPTN, CDC27, MR1, FBXO11, RBCK1, ZNF500, KHDRBS1, SHTN1, JAK2, PCIF1, SENP7, SIK3, TRIM15, ADAM19, KLHDC3, HCFC2, CCDC69, HEXA-AS1, TMEM63A, PKP3, SLC46A3, UBFD1, APOBEC3F, ZNF292,
CRYL1, BSDC1, TRIM45, GTF2IRD1, PAAF1, TOX, USP18, ZNF204P, TXNIP, GBF1, ZBTB40, RUNDC3A, MEF2A, DHRS1, LHPP, TRPC1, IFNAR1, TM9SF2, BCL7A, VEGFB, ZNF43, BLVRA, RHAG, SYK, TRAPPC3,
MFHAS1, KMT5B, COBL, USP21, IL6ST, NEB, GATD3, CHD9, CD7, BICRAL, 214110_S_AT, BANP, USP48, DENND4C, ZFPM2, MSL3, GOLGA2, FZD1, ATP5F1C, GMPS, RAP1GAP, NR2F1, RPL23AP53, ACACB, IGKV3-20,
VPS13C, FZD5, SLC27A2, HSF2, CD27, PRKAA1, ANXA2P2, TSG101, XK, ZBTB3, FCMR, CTPS2, KRABD4, HBA2, CBX7, AMHR2, PRKACB, PCMTD2, CAST, ATP6V1C1, PPP2R5B, SLC36A1, TMCO1, 222338_X_AT, DDB1,
CLCN7, CHMP1B, TXK, PNMT, GUK1, BPGM, RBPJL, PIR, ZNF467, FANCF, CUX1, TOM1L1, POT1, SNRNP27, RFC1, VPS54, AF113018, P4HA2, CCHCR1, CRTC3, RABGAP1, PARP16, MLLT10, ALDH5A1, RO60,
PCYOX1, RWDD3, PEPD, CDT1, GOLGA8DP, STX7, MTHFSD, AURKC, NDEL1, HOXB6, AAAS, RNF121, TBC1D22A, H4C11, MRPS14, VAC14, ZNF675, LTB4R2, CDK14, CHST12, OGA, ITM2B, CCDC28B, CHD3, TINF2,
ATXN7L1, ACTMAP, TPP1, ATAD5, BCAP29, ASRGL1, LOC389906, TAF11, VAMP3, TCTA, TIGD6, ANKMY1, NMUR1, H3P6, SREK1IP1, CYFIP1, EPRS1, PYY, HIF1AN, NR2C1, NEK1, APEX2, PAN2, C2orf68, PCDH9,
ANGEL2, MANEA, RHOQ, FGGY, SLC18A1, HBD, PHF2, GC, RGCC, 217379_AT, ZNF430, SS18L1, CAPZA2, LINC00342, DHDDS, AGPAT2, ARGLU1, PTENP1, BSG, ABHD5, AU147851, AHSP, AKR1C2, RALGPS1, AGGF1,
PLPPR2, HECTD4, SCFD1, GPR65, GGT1, PHF11, RAB9A, PLEKHM1, RAB3D, IFI35, ZNF426, SHFL, CNOT6, NPL, SLC39A8, OS9, SERINC1, MYH9, BRD8, AK024108, TBX3, TRIM68, 221419_S_AT, FANCI, BBOX1,
MICAL3, SAMD9, UFL1, FAM117A, CEP104, ALX4, CYP2F1, MGAT3, H2AC8, PRKD2, FLCN, CCNG1, TMEM184C, TRAPPC10, TMEM131L, OSTM1, ARFGEF2, CBY1, ZNF76, OBSL1, GTF2F1, BTN3A2, YWHAQ, L3MBTL1, MRS2,
RARG, CNN1, CACNG4, DNMBP, SARDH, WASF2, SIPA1, TRIM21, KCNA1, GALNT2, CATSPER2P1, AL109698, UBTF, IL17RA, SLBP, STYXL1, EMID1, MRPS18C, OPRL1, TM2D1, NM_024735, POLR2J4, ADH7, UCP2, FTH1,
ZC3H7B, USF2, ATP6V0A1, HSDL2, IL10RB, NME6, RNF187, TPGS2, RSRP1, SNX15, CD164, C2CD5, GTF2IRD2B, ARFIP1, ZNF814, RAPGEFL1, SORD, DNM2, PIGK, SRD5A1, NXPE3, EIPR1, TAF7, PLXNA3, TSPAN13,
TUBB1, KLF11, OSBPL1A, ARF5, MKNK2, PPWD1, DCTN4, MATCAP2, AK025363, BPHL, TOM1, OSGEPL1, NUDT13, TNXB, SETD2, CLGN, MARCHF2, RBM14, MPPE1, RCL1, GLRX, DHX29, TFPI, SERGEF, APOOL,
MAGIX, COX5B, ART3, GPR153, STX3, PTK2, CDC34, RPL13P5, SFN, PIGN, UBL4A, ADD2, MARCHF3, DCLRE1B, PPCDC, PLCB1, HPF1, GRHPR, RALBP1, ZNF93, MXI1, HUS1, BAHD1, TSEN34, AK1,
ADGRB2, ASCL1, GLTP, YLPM1, ATP5PD, PDE3A, CUL4A, PIGZ, MCM5, ATG9A, EDNRB, BNIP3, KLF1, PPIG, CLDN15, SLC38A7, ZNF136, ZNF189, PJA2, ZNF609, ATF7IP, PABPN1, CEP350, SCAPER, PPARA,
IL18, PBX2, TMPRSS4, VPS16, ECH1, KPNA6, SMARCE1, GRIK2, SLC15A1, CA1, FAM120C, TBK1, ALDH6A1, UBAP1, GABPB1, CDX1, FAXDC2, SPOP, AGPAT1, MEPCE, OASL, FECH, PRPSAP1, ANXA2P1, GOLGA5,
ICA1, TRPC3, GOLGA6L9, GPR137, LDLRAP1, AMBRA1, CANX, PROS1, TIMELESS, DDB2, KIFAP3, KPNA1, LPGAT1, FAIM, POLDIP3, ANKMY2, NRDC, LOC100510224, IGKC, IRF1, DSN1, CLASP1, MVP, WDTC1, CLTCL1,
AK024988, CPT1A, ZNF667, IRF2, CHFR, HERC2P3, CUL7, EMP2, CHRNA4, MAOA, TEX2, GNAL, STAG3L4, PPP1R15A, AVPR1A, TBC1D2B, CLDN18, NRXN3, FRAT1, NIPSNAP3B, GNPDA1, RAB11FIP2, AGFG2, ADH1C, MAN2A2,
PCCB, VPS53, ALOX12, CERT1, ADNP, CFD, ZBTB20, TK1, INTS8, CSAG2, PLLP, ASCC2, 217614_AT, CARD8, ERG, CDHR1, PNN, AF035290, ZNF91, BCL7B, TMEM14B, ZNF222, NLRX1, AGPAT4, DNAI7,
SPSB3, NCKIPSD, HBQ1, ZNF428, RMND1, ZER1, AL080112, B4GALT4, PPP2R3C, GABARAPL3, TMEM135, CD9, HNRNPA1, DPP3, HIPK2, SPG11, PPP1R13L, DOK3, WDR7, ALOX5, KIF5A, C9, DSTN, TXNL1, BTD,
PDZK1, KPNA3, ERI2, HIRA, ISYNA1, RNFT2, AREL1, USP27X, COL18A1, 216065_AT, FANCA, TBC1D17, S100A14, SRP14, MKRN1, Z25437, PPM1A, EIF2AK2, TNFRSF14, AW974481, ISG15, RNF19A, POLD1, MGST3, ASPSCR1,
CDC5L, ARHGAP19, PCK1, ZNF33B, RAB4A, ASB1, J04168, TCIRG1, RAB13, AU158442, CYBRD1, CYBC1, WHRN, SUZ12, AA045174, TBC1D5, RAB23, NISCH, VPS26A, RGPD6, GLS2, RUFY1, GSTT1, CAMTA1, EXOC2,
CNOT8, UFC1, TMEM120B, AKAP1, ATP2B2, PTGDS, C4B, AKAP8, SMAD6, SKA1, SLC25A3, CDK8, ENDOG, LRRN2, RPS6KC1, SETD1B, AKR7A2, CREG1, ITGB8, NDUFB11, CAMK2A, ZNF592, PANK2, AMZ2, INTS7,
220033_AT, ENTPD1, MAP3K12, ILF3, RALGAPA1, ACOT1, HSD17B4, FBXO17, NDUFA1, REV3L, ZZZ3, EXOSC10, RAB26, TRIM5, SLC61A1, ZNF211, CLN5, RPL36A, SLC41A3, SNHG20, USP2, 221176_X_AT, MYO1D, SULT1A1, UTS2,
NOP53, GALNS, ACP6, TNNT1, DYRK1A, C1orf50, ACSM1, NAA40, ITGB7, PCMT1, MYL5, STEAP1, HK1, CDKN1B, PPP4R3A, AW973834, VPS45, KIZ, NPRL3, QARS, CS, TAF12, FUT3, ATG4A, PCYOX1L,
TSPAN31, TMEM183A, AXL, SMUG1, LIN7B, ZNF358, CYB5R3, FOXJ2, CELSR2, SPAG16, ERCC1, MYL6B, GPATCH1, AP3S2, VRK3, PDLIM4, FEM1B, METTL18, GGA2, BC006164, IRF9, IFT140, CLTC, PLEKHA4, TRAPPC12,
TUG1, SLC10A3, USP9X, PRDM12, SLC25A38, RFXANK, 220467_AT, ZSCAN26, PRB3, KLHL27, ABCD1, GRK5, SRR, FAM114A1, HTR2C, MALL, DYNC1I2, NPDC1, SCMH1, M6PR, TMEM168, WASHC2A, RBM15, TTLL3, RCBTB1,
ARID3A, EPB41L4B, LEPROT, FRMD8, TNNI3, SGSM3, PFKFB2, NDUFA6, NTAN1, PIGP, SNX2, WRN, TST, KLRG1, SLC6A9, GGA3, ALDH2, CHMP4A, RNF144A, RRAGC, RETREG3, SSX3, MID1, TAC3, AL109726,
LMF1, CYB5R1, PRR4, SMARCD3, OFD1, SLC11A2, PPCS, AOX1, LGALS3BP, VIL1, SF3A1, PPP2R2D, SMR3A, LPXN, NPPC, SIRT1, DYSF, SIK2, KRIT1, MAGED2, KPNA4, ZNF510, ZNF419, LOC100127972, CTDSPL,
HDAC6, MOSPD3, PPP1R2, ABL1, PTPN6, ESR1, ZNF174, NPEPPS, MSRB2, GABARAPL1, QPRT, CPT2, UAP1L1, DGCR8, CYP11B1, CD84, APOL2, SMG8, SH3BGRL, PTDSS2, CCDC25, CSPG5, PDS5A, CTSF, HBE1,
SAT1, TNRC6B, STAT1, RCAN1, MFSD11, ZNF224, PBRM1, HSPB6, DUSP1, AU144887, AGL, ATP5MC2P1, SCARF1, IFT25, SPACA9, KCNN4, ARHGEF9, SHOX2, TSPAN7, TRIM33, SPIN1, ACAA2, NOL12, LINC00328, CEP192,
P3H4, ACSBG1, DHTKD1, RTL8C, LINC00563, PKIG, PRSS16, ELP4, ZNF223, RNF11, SOS2, ARNT, ZBTB1, TMEM183BP, MYG1, SZT2, ZNF83, TCEAL9, INVS, ABCB6, PCM1, RCOR3, HEYL, TAB1, RABL2A,
CNOT4, HUWE1, PCF11, ACACA, PTOV1, STAT6, STK17A, ABCA4, SEMA3A, DIDO1, ETHE1, EAF2, KDM2A, FAM89B, WIPI2, PEX1, TANK, MBOAT2, MAL, C1orf174, TENM1, EFHC1, LAMP2, H2BC15, GABPB1-IT1,
MTA1, RTCA, MAN2B1, SNX27, MAN2C1, ST8SIA3, KDM5A, SNAP29, AU146999, H2BC17, PGLS, NTRK2, DGAT1, PIAS2, ZNF180, CTSA, LMOD1, ACAD8, FLT3LG, IL24, DCUN1D4, GUSBP11, WIPF1, SLC4A8, RAB3IL1,
POLR2I, FAM53B, S100A6, SLC1A7, TTC3, C1RL, RB1, ADISSP, PRMT2, ABCC2, PRAF2, STRN4, LIG4, TXNRD2, LAMA4, DGCR6L, FKTN, PIAS4, VPS13B, PARP4, KLHL20, EPOR, SMAP1, DACH1, DAPP1,
MAF, SLC25A16, LPIN2, APOBEC3C, SUMO2, NECTIN1, CHST2, TM7SF3, ARB2A, MRC1, ADAM8, AW836210, CAPNS1, TEC, POU4F3, AKT2, RBPJ, PPP2R5E, ZMYM6, PINLYP, MECP2, PLN, TOLLIP, TBC1D13, HERC1,
RBM48, 213777_S_AT, COX4I1, BAIAP2, ADIPOR1, ZNF492, IP6K1, BE858194, KIR2DS2, ICE2, ST3GAL2, FLNC, KLF10, TGFB1I1, ACRV1, WNK1, C4orf46, LOC728392, IFI30, MAPKAPK5-AS1, NAT8, RADX, ARID3B, 222288_AT, METTL5,
PDE4A, JARID2, THBD, TMEM9B, SELPLG, HSF1, POLR2J2, PIGV, EDEM2, HADH, UVRAG, NCAPH2, MAPK8IP2, THEM6, CD59, C5, SSH1, C10orf95, TBX19, 217712_AT, PTGS1, ZBED1, CPVL, PPIL2, EFR3A,
GALNT11, NCOA4, FBXO3, HNRNPA1P27, OGG1, JADE3, 207481_AT, PLD1, RESF1, EPPK1, ZNF764, MED24, CLDN6, BCAS3, STK17B, AL050065, UBE3B, ZNF696, PCNT, HOXB5, KIAA0513, PSME1, CDK13, PKP4, RNF123,
UGCG, MACROH2A1, FYN, TBC1D3H, ZNF140, RPH3AL, AHNAK2, R3HCC1, FGFR1, UBE2L6, DPEP2, HBBP1, RBFOX2, ARSA, EPHX1, BSCL2, HMGCL, PACS2, TLK1, TBC1D1, PHTF1, WBP4, NFE2L3, AP2A2, POLR2A,
MICAL2, PHF20L1, FCHSD2, H6PD, RTN3, CDC16, FOXF1, ZBTB22, GNA11, SLC35A1, SEC22A, NCOA1, AL049278, FTO, KIF1B, RDX, LRP10, DENND5B, RAB22A, PCTP, GPS2, COX11, ARL4D, SNTB2, SP3,
DST, GATB, LTBP2, COL9A3, TRIM52, LRRC17, IREB2, POLR2J, PPP3CC, NIPBL, MKNK1, PPP1CA, CHN1, PIP5K1B, SLC6A4, AF113008, XRCC1, ZNF672, TCF3, GOSR2, CNOT2, IRAG2, GPATCH3, TSR3, PITPNA,
FBN2, CADM4, CELF1, ACO2, TERF2, H2AC14, ELOVL1, ZDHHC17, ZSCAN18, IDS, DYNC1LI1, RIOK3, ZNF75D, DNAJC16, CMTR1, PIGB, SCYL3, SLC25A24, ISOC1, CARHSP1, ADAM22, BTBD8, SUMO3, MTSS1, CCND3,
CFI, ZC3H3, DCAF16, MED25, LRRC8E, TMEM8B, HNRNPH1, ELOB, PLCH1, NENF, APC, EDIL3, SP100, METAP1, FGFR3, RASA2, MAPK13, PRPSAP2, MEAK7, UBQLN3, BBS4, 217329_X_AT, PTGER3, LOC100506963, FRAT2,
SLC26A1, GAMT, HSPB2, GCAT, AP3S1, NCF2, ZFTA, CES2, GOLGA4, RBL1, SEC14L1, GDI2, HEMK2, OR2B6, H3C10, BMPR2, TBC1D12, GSTM2, BNIP3L, GGNBP2, PTPMT1, MARCHF6, BCAM, KRT33B, CLIP1,
HAUS4, AL049279, ATP5IF1, CAND2, RCAN3, TPRA1, RAB2A, RIMS3, FAM50A, MREG, RNF167, QDPR, PPP1CC, ZSCAN31, NUP214, PHYH, FRYL, TP53BP2, ARK2N, VPS26C, NUDT18, ABCC1, CCDC22, SPAG6, CALML4,
216584_AT, HAB1, GNAS, COX15, MSH6, PMPCB, AKR1C3, KDM6A, PLEKHA2, DVL2, PIEZO1, ROR2, SOX12, AK022331, CTNNAL1, EVC, RNF14, TASOR, CR1, SLC6A16, CTSB, PTCH1, GNS, H2AC15, AK024123,
MEIS3P1, TCF21, GSTA4, UBE4B, LOC644450, TXN2, PRSS8, SLC25A20, CIAO3, GABRG3, TNFSF4, MLF1, ERAP1, GRN, MED21, CYRIA, TKFC, STN1, TAGLN, OPN3, LRIG1, DNM1, TBC1D2, LYRM2, TTPAL,
DIXDC1, VAT1, TMEM70, 214863_AT, SH3GLB1, CDH18, HEBP1, SPATA20, ANKRD36B, ING4, ACOX2, ABI1, ATP2C1, LAMTOR5, SULT1C2, ADCY7, SH3GL1, TDRD7, KRT81, ZNF12, THBS3, AHCYL2, MID1IP1, THEMIS2, CDYL,
TF, STMN3, LSS, ABCA11P, NCOR2, ZFAND1, CFHR4, EXOC5, MDK, EPB42, TMEM230, CD36, MICALL2, TRMO, APOD, PCSK2, SLC67A1, BRDT, GFOD3P, ORAI2, CDH16, DNAJC9, AU148255, CASP7, FBXO7,
LIMK2, SNHG32, VEZF1, VPS13D, SUPT5H, BRD1, ZMYM5, CLEC16A, SNW1, ARHGEF18, DMXL1, SMARCAL1, TP53I3, ENOSF1, SH2B1, NAGK, TPCN1, GAPVD1, TRMT1L, KAT6B, DCN, LIMD1, RNF130, OSR2, ERGIC3,
SOX10, BAD, CCR7, ARL17A, RBP4, AF131777, HSPA4, EMC3, SPATA7, IL17RC, SYT1, PALM, SECTM1, RPRD2, THRA, PPP1R7, WASHC3, SAP30L-AS1, NFE2, DET1, SLC12A7, C1GALT1, LYST, SMPDL3A, SLK,
SPG7, ZDHHC14, TLN1, REEP1, PON3, SP140L, ZNF117, GYPC, ABHD14A, SNX24, GADD45G, FAIM2, CRCT1, RNF13, RREB1, S80491, HERC4, C11orf68, SH3GLB2, FKBP9, ZNF268, PI4KAP1, CDKL3, IRF7, PMM1,
NRAS, HIPK1, H2AC19, ZNF354A, TMBIM1, AI097640, REPIN1, SEC24A, GPR135, 221200_AT, CA5BP1, H2AC25, CALCOCO1, TMOD1, PCDHGA3, TMEM59, CC2D1A, RETREG2, YPEL1, RASA4, ICAM2, ACTR10, TOP3B, XRCC3, SRPK2,
ACOX1, DRAP1, RPL31, BBS9, TUBAL3, ZNF273, UIMC1, CTBP2, DRC9, DNAH9, MFSD1, MAN2B2, IGLV6-57, 220729_AT, AA732995, NPC2, CASD1, KAT2B, ZDHHC3, FGD6, SCPEP1, BOLA1, GMDS, CREBBP, CLSTN3,
TFR2, HADHA, AF203728, DCTN3, ST7, CNKSR2, GLCE, SMAD2, AFF3, KLK10, ELF3, LIN37, HEXIM1, PDS5B, IGFBP5, PLPBP, H4C5, PSMD9, RNH1, COX6A2, MAGEC1, RPL29, FAM184A, GOLPH3L, FAM114A2,
MAP6D1, MRFAP1L1, LMNA, ATP6V0E2, PTPRU, VPS9D1, NCOR1, VPS33B, SPTLC2, ANKRD12, APOBEC3G, ZFP36L2, ZNF329, ZC3H11A, ATG12, NEU2, SLC4A2, CDK12, SYNGR1, ACHE, MED20, POU3F1, PDLIM7, USP34, DDX17,
AQP5, RUNX2, NAGLU, RELN, RHOBTB1, AU147983, OSBPL7, SQLE, ZNF23, PFDN5, CPPED1, SMAD4, ULK1, AP4E1, ESRP2, SRI, SP110, TSC2, ANXA11, PSTPIP2, XIST, TADA3, NCSTN, PHF10, ACP5,
PFKFB4, DNASE1L1, PIK3R2, ANXA2, SCAI, ZNF148, CNP, FANCG, HBB, CPTP, PHLPP1, POU4F1, DONSON, RGS2, BPTF, DUSP13B, C10orf88, RASA4B, LRRFIP2, MAVS, SREBF1, LOC100506123, CHKA, RPS28, BCKDHB,
VPS50, ZMYM4, ZRSR2, COQ7, CAPN5, CSNK1A1, CRAT, TMEM165, ARMC7, FAM168A, UROS, BCL2L11, AGBL2, AF098968, VAMP1, RBM38, MOCOS, TGM1, SLC16A3, NIPSNAP2, RRP15, TRIM58, ADRA1A, MIR600HG, TRNAU1AP,
CDK17, ATP1B3, SLC30A1, ITSN2, AL109681, ZKSCAN4, ASIC3, CAV1, MAP3K4, SEC24C, NONO, EOLA2-DT, H2BC13, ANXA9, MAPK8IP3, ASAH1, CTNNBIP1, ZEB2, NDRG3, SNCA, ST3GAL5, PGM3, WDHD1, SCAF11, UBA3,
XCL1, PRDM10, SNX4, RGS20, MTERF3, GDF11, PPM1H, MAN1A2, RHCE, LMAN2L, CYP3A43, CLDN3, DCUN1D1, NEDD4L, CSNK1D, RPL28, IDH2, MPG, RPL21, GRIN1, HDGF, IMPA2, PACSIN2, POLL, RNF208,
CPED1, DSE, FMR1, ZFHX2, SIRT2, ALDH1A1, GALT, FA2H, KYNU, PCBP2, PLAAT4, ARL6IP5, MELTF, ZCCHC24, F11R, MAST3, EXOC7, WSB2, KPTN, AK023515, RIC8A, GMPR2, ZNF85, ADPRM, REST,
POLM, HMGXB4, CZIB, CDKN1C, S100A1, PDXK, TTC38, SENP6, TAAR3P, EXOC3, S100A4, DCX, PECR, KLK1, DLC1, TAF9B, CTSD, LDLRAD4, ARMCX3, DAAM1, NINJ2, MOSPD1, EHMT2, MTHFR, CBLB,
PLAGL2, IGLV1-40, LOC92249, TUBA4A, PPIP5K2, MCM3AP-AS1, SRP72, GM2A, PIK3IP1, NME3, CTDSP2, ABHD8, CORO1B, DENND1B, BTBD2, POLR3C, TMEM39B, MTNAP1, PEX2, ZDHHC11, ZBTB7A, BRF2, SLC3A1, MARF1, MICU1,
CACNB2, ESRRA, PRKAR2B, UQCC1, SAP18, RBM3, PISD, CARF, AKAP9, PTH2R, DNAJC4, ID2, RAP1GDS1
